Organism: Homo sapiens
Source: CM4AI KOLF21J CRISPRi Gene Perturbation Atlas, Harmonizome

Up-regulated genes (273):
AADACL3 ABCA10 ABCC2 ABO ACADL ACKR3 ACSL5 ACSM1 ACTG2 ADAM8 ADAMTS9 ADH5 ADSL ALCAM AMBP AMN AOC3 AP2A1 APOB ARHGAP15 ART4 ASB11 ATP23 B4GALNT1 BEX3
BTNL8 C1orf159 C21orf91 C8orf48 CA4 CACNG3 CASQ1 CBLIF CCDC152 CCDC17 CCN3 CD163 CD248 CD8A CD8B CEACAM8 CLCNKA CLCNKB CLEC2B CLUL1 CNGB1 CNTF COL15A1 COL6A6 COX7C
COX8C CPXM1 CR2 CSNK2A3 CX3CR1 CXorf49C CYP2E1 CYTIP DAZAP2 DBX2 DCN DDN DEFB134 DERPC DHH DMRT1 DNAAF1 DNAAF19 DNAJC21 DNTT DRD4 DUSP13B EMG1 EMSY EPHB1
ESR1 EXOC3L1 FAF2 FAM209B FBXO40 FGF4 FGFR3 FOXP2 FRMD7 FRRS1L FTCDNL1 GADL1 GAS7 GLRX GMFG GOLGA6B GOLGA6L7 GPR137C GPR179 GPR34 GRIN1 GRK7 HAO2 HAVCR2 HEATR9
HEPHL1 HES2 HIC1 HMOX1 HNF1A HPR HPX HRH4 HSD17B13 HSF5 IFITM10 IFT46 IGIP IL12A IL1RAP IL36B INF2 INPP5F ISM2 ITGAL ITK KATNIP KHDC3L KLF1 KLK12
KREMEN2 LEO1 LGALS12 LKAAEAR1 LRRC3 LRRC38 LRRN4 LSMEM2 LYPD3 MAGEA4 MAP1LC3C MAPK8IP2 MCM4 MED15 MEIOSIN MINDY4B MOG MUC7 MYBPHL NACA2 NDC80 NDUFB2 NELFB NETO2 NFXL1
NGB NHLRC1 NIPSNAP3B NMUR1 NOL9 NOTCH2NLR NPFF NRGN NTMT1 NUTM2F OAS3 OOSP3 OPRK1 OPTN OR1F1 OR2A1 OR52A5 OR56A3 P2RX1 P2RY13 PCDH20 PCDHA2 PCDHGA12 PCDHGB5 PDCD1LG2
PEX11B PLA2G4B PLCXD1 PLEKHF1 POU4F1 PPFIBP1 PRDX6 PRF1 PSCA PSKH2 PTP4A2 PUDP R3HDML RASA4B RASGRP4 RBM24 RC3H2 RFX1 RFX8 RIPPLY2 RNASEL RND2 RNF113B RP1 RPA4
RPL37A RPSA2 RTP3 S100A14 S100A4 SAA1 SAMD10 SCRG1 SEC13 SEMG1 SERINC4 SF1 SGCG SHC4 SHD SIRT4 SLC17A6 SLC22A24 SLC25A2 SLC26A7 SLC27A2 SLC2A2 SLC37A1 SLC46A3 SLC6A17
SMIM43 SNAI2 SNRPN SNTN SPAG8 SPATC1 SPI1 SPTBN5 SPX ST6GALNAC1 TAS2R19 TCEAL8 TCF7L1 TEKT5 TERB1 TF TGS1 THBD TIGIT TLR2 TM4SF19 TMC3 TMEM213 TMPRSS11D TMPRSS4
TNFRSF13B TNFSF4 TNN TNNC1 TPH2 TRDMT1 TRMT112 TRPM8 TTR UBE3C ULBP3 UMOD UPK3B UTP11 UTP3 UTP4 UTS2 VWC2L VXN WASL ZIC4 ZNF511 ZNF512B

Silenced gene: FAM219A
